LJP007 A549 24H-sirolimus-10
Homo sapiens, Enrichr library LINCS L1000 Chem Pert

Set type: genes differentially expressed after treatment with a drug or compound
Resource: https://clue.io/

Up-regulated or higher (9):
- ATP9A (ATPase phospholipid transporting 9A)
- CRYAB (crystallin alpha B)
- DPYSL2 (dihydropyrimidinase like 2)
- NAV2 (neuron navigator 2)
- PAN2 (poly(A) specific ribonuclease subunit PAN2)
- SOX4 (SRY-box transcription factor 4)
- STC1 (stanniocalcin 1)
- TFF1 (trefoil factor 1)
- TP53I3 (tumor protein p53 inducible protein 3)

Down-regulated or lower (9):
- XBP1 (X-box binding protein 1)
- PRAME (PRAME nuclear receptor transcriptional regulator)
- DDX21 (DExD-box helicase 21)
- IGKV4-1 (immunoglobulin kappa variable 4-1)
- IGKV1-5 (immunoglobulin kappa variable 1-5)
- LMO4 (LIM domain only 4)
- IGKC (immunoglobulin kappa constant)
- ITM2A (integral membrane protein 2A)
- STAT3 (signal transducer and activator of transcription 3)
